CRCGN015_MCF10A_48H:F13
Homo sapiens, Harmonizome dataset Carcinogenome Chemical Perturbation Carcinogenicity Signatures

benzoic acid, sodium 101.47 um perturbation at 48 h in MCF10A (Carcinogenome)

Set type: small molecule perturbation
Association: gene-small molecule perturbation associations by differential expression of gene following small molecule perturbation
Measurement: gene expression by L1000 assay

Increased expression (117):
AXIN1, BAMBI, TLK2, FBXO11, ARHGEF17, COG7, HESX1, ASB8, MAP3K19, ATP1B2, PHACTR4, ELAC2, GDPD2, GPC4, ZNF629, LUZP4, DPP8, PIK3C3, KCNN1, STAC, PLA2G4A, GCC1, STAT3, CA14, LARP1,
CNTLN, NANOG, CHST10, THG1L, TNPO3, TAF4B, ZNF384, OR7C2, MEPE, KCNS1, NOS1AP, GPR52, CNOT4, CTNNA3, SLC5A7, RNF2, MBIP, DNAJC8, GRIP2, OR52A1, NCAPD2, SV2B, RAPGEF6, HEATR6, ZNF574,
CA12, ZIC3, ELOVL2, DCLRE1B, SLC25A10, ADPRH, LRP8, DPF3, ZNF669, COL21A1, ZNF208, MED24, RSF1, GDF11, SPTBN4, AUNIP, ATAD5, SLC38A12, NAA11, PPP1R17, RBM15B, P2RY1, TBC1D16, CT55, CCDC88A,
TEX11, RNF187, COX7A2L, AHCTF1, PADI1, TAF12, ZNF324, CXCL12, CLEC1A, DRD5, YARS2, SDC3, SPDEF, HIVEP3, ZFP36, UBE2D4, PALS2, CCDC30, GP1BA, CPAP, DNAH3, HTR1F, HGH1, LPGAT1, PHC1,
COA7, ZNF35, PGAP6, KIF5A, GINS4, GNG7, AHCYL2, TAF9, KPNA6, TIMM8A, CRYM, TMEM209, SSBP3, PRUNE2, KRT38, UBE2O, GABRR2

Decreased expression (58):
- CHIC2 (cysteine rich hydrophobic domain 2)
- KRT7 (keratin 7)
- ANXA3 (annexin A3)
- FBXO21 (F-box protein 21)
- MBNL2 (muscleblind like splicing regulator 2)
- STAT1 (signal transducer and activator of transcription 1)
- VIM (vimentin)
- NLRP4 (NLR family pyrin domain containing 4)
- RPL39L (ribosomal protein L39 like)
- IRF9 (interferon regulatory factor 9)
- GSTA4 (glutathione S-transferase alpha 4)
- KRT18 (keratin 18)
- CYP39A1 (cytochrome P450 family 39 subfamily A member 1)
- AOX1 (aldehyde oxidase 1)
- WASHC3 (WASH complex subunit 3)
- PARP12 (poly(ADP-ribose) polymerase family member 12)
- ZNF706 (zinc finger protein 706)
- PDGFRA (platelet derived growth factor receptor alpha)
- UFSP2 (UFM1 specific peptidase 2)
- MLLT11 (MLLT11 transcription factor 7 cofactor)
- NAGK (N-acetylglucosamine kinase)
- SORBS3 (sorbin and SH3 domain containing 3)
- CRYZL1 (crystallin zeta like 1)
- PHF11 (PHD finger protein 11)
- PHF10 (PHD finger protein 10)
- PDLIM1 (PDZ and LIM domain 1)
- GABRE (gamma-aminobutyric acid type A receptor subunit epsilon)
- TXNDC15 (thioredoxin domain containing 15)
- PRNP (prion protein (Kanno blood group))
- TOP6BL (TOP6B like initiator of meiotic double strand breaks)
- MAEA (macrophage erythroblast attacher, E3 ubiquitin ligase)
- TM4SF1 (transmembrane 4 L six family member 1)
- AOPEP (aminopeptidase O (putative))
- MX1 (MX dynamin like GTPase 1)
- EFNA1 (ephrin A1)
- CYP4F2 (cytochrome P450 family 4 subfamily F member 2)
- NDUFS2 (NADH:ubiquinone oxidoreductase core subunit S2)
- PTTG1IP (PTTG1 interacting protein)
- DCN (decorin)
- GATA6 (GATA binding protein 6)
- TSG101 (tumor susceptibility 101)
- RARRES1 (retinoic acid receptor responder 1)
- ADGRG2 (adhesion G protein-coupled receptor G2)
- FIP1L1 (factor interacting with PAPOLA and CPSF1)
- NSFL1C (NSFL1 cofactor)
- DYNC1I2 (dynein cytoplasmic 1 intermediate chain 2)
- AKAP11 (A-kinase anchoring protein 11)
- XAF1 (XIAP associated factor 1)
- PSMD4 (proteasome 26S subunit ubiquitin receptor, non-ATPase 4)
- ANXA5 (annexin A5)
- EXOC1 (exocyst complex component 1)
- CLDND1 (claudin domain containing 1)
- ATG2B (autophagy related 2B)
- IFT88 (intraflagellar transport 88)
- CCT5 (chaperonin containing TCP1 subunit 5)
- EIF6 (eukaryotic translation initiation factor 6)
- NELFA (negative elongation factor complex member A)
- EPB41L4B (erythrocyte membrane protein band 4.1 like 4B)
